CAY10550
Homo sapiens, Harmonizome dataset DeepCoverMOA Drug Mechanisms of Action

Link: https://pubchem.ncbi.nlm.nih.gov/compound/2750328
Set type: drug perturbation
Association: gene-small molecule associations by differential expression of gene following small molecule perturbation
Measurement: protein expression by mass spectrometry

High expression (99):
CADPS2, NR1D2, ZBTB4, NOVA1, CEP290, LSM1, CCDC85B, USP19, HSP90AB3P, POLR3H, ODC1, PLK1, FAM199X, GINS2, MRFAP1, CDC20, KNSTRN, GAS2L3, ZG16B, IFT88, UBE3D, DEPDC1, PSRC1, SHPRH, PCLAF,
BMP4, TRAIP, FAM193B, DCAF15, VIM, DYNC2LI1, AXIN2, SYTL3, ARMCX5, SLC29A2, SP100, OBSL1, TTPA, BUB1, ASPM, KHK, CCDC170, KLHL15, EXO1, EPHX4, HSF2, TYMS, PRELID3B, RAD52, PITX1,
PRAME, LIMK2, FGFR4, RARA, SCARA3, RAC3, EIF4EBP2, CENPE, KITLG, UBE2S, NKAP, AEBP2, FOXM1, EPOP, ATP5PF, ZNF24, TTK, EFCAB7, KPNA2, POLR3K, NOL3, PUM2, NOLC1, UBQLN4, SORT1,
FAN1, HMCES, TTC38, FBXL15, HYLS1, ZNF446, ZUP1, IVNS1ABP, POLR2J, ZNF217, SUV39H1, CYB5R2, HMGCR, ATP5F1D, FNIP1, UBE2C, HMGCS1, MKS1, ZRANB1, MCFD2, CEP112, RHOBTB3, ASAP2, EEF1A1P5

Low expression (99):
TMEM263, SERPINE1, DHRS3, GDF15, MSRB2, IGFBP6, ZNF264, BCL9, MTHFD2L, PCBD1, PLAU, TINAGL1, AKNA, NRP1, PLAUR, FGB, KDM6B, ATP9A, LTBP3, FHIT, ELF3, PLIN2, KLK6, KDM5B, MARCHF7,
CD55, SLC44A2, OTC, CNTROB, MVB12B, COBL, CCDC90B, LAMA3, SEMA3B, PABPN1, RNASE4, NDRG1, PDE2A, EPB41L1, RAP1GAP2, KCNK1, ABCD1, C1orf52, FAM110C, THSD4, ZBTB44, ZFP36L1, DUOX1, ERRFI1, IQCB1,
C6orf47, BHLHA15, COL13A1, JUN, PIK3C2B, SERPINB1, SERPINB8, CAPN5, GPAT3, PFKFB4, SNX25, LRFN3, JRKL, CASP4, TICAM1, SH3BGRL2, SELENON, ZNF268, PDGFA, IGFBP3, ZNF768, PHF21A, ENPP5, PCDH1, GNAZ,
F5, CD58, TPM4, F2, CMPK2, SLC6A9, CALHM2, RIOK3, SERBP1, LYRM1, PLEKHG4, TMEM40, CHMP4C, ACSS2, KATNIP, ARL15, PPP1R15A, DGKH, TACSTD2, LAMC2, CALB2, ALG8, FAM107B, KLF10
